CRCGN013_HEPG2_24H:G19
Homo sapiens, Harmonizome dataset Carcinogenome Chemical Perturbation Carcinogenicity Signatures

piperonyl-butoxide 40.0 um perturbation at 24 h in HEPG2 (Carcinogenome)

Set type: small molecule perturbation
Association: gene-small molecule perturbation associations by differential expression of gene following small molecule perturbation
Measurement: gene expression by L1000 assay

Increased expression (22):
LCN2, CDC45, NUDT9, ADGRE5, DCUN1D4, PNKP, PPP1R13B, RPP38, UBQLN2, EPHA3, SCRN1, LOC122526780, PEX11A, CEBPD, TBP, SSBP2, KCNK1, SQSTM1, PRKCH, PCP4, ABHD4, DNAJC15

Decreased expression (30):
- PCNA (proliferating cell nuclear antigen)
- OXA1L (OXA1L mitochondrial inner membrane insertase)
- KDM3A (lysine demethylase 3A)
- MRPS2 (mitochondrial ribosomal protein S2)
- ADI1 (acireductone dioxygenase 1)
- IARS2 (isoleucyl-tRNA synthetase 2, mitochondrial)
- DNM1L (dynamin 1L)
- CCNB1 (cyclin B1)
- CDKN1B (cyclin dependent kinase inhibitor 1B)
- CDC20 (cell division cycle 20)
- HSD17B11 (hydroxysteroid 17-beta dehydrogenase 11)
- DHRS7 (dehydrogenase/reductase 7)
- SLC7A5 (solute carrier family 7 member 5)
- ST6GALNAC2 (ST6 N-acetylgalactosaminide alpha-2,6-sialyltransferase 2)
- PDHX (pyruvate dehydrogenase complex component X)
- UGDH (UDP-glucose 6-dehydrogenase)
- NDUFS3 (NADH:ubiquinone oxidoreductase core subunit S3)
- CCNB2 (cyclin B2)
- MAP4K4 (mitogen-activated protein kinase kinase kinase kinase 4)
- ATP6V1D (ATPase H+ transporting V1 subunit D)
- TLCD3A (TLC domain containing 3A)
- FASTKD5 (FASTK mitochondrial RNA regulator 5)
- STMN1 (stathmin 1)
- AURKB (aurora kinase B)
- CASP3 (caspase 3)
- COMMD9 (COMM domain containing 9)
- ZNF586 (zinc finger protein 586)
- COG4 (component of oligomeric golgi complex 4)
- RRM1 (ribonucleotide reductase catalytic subunit M1)
- POLR1A (RNA polymerase I subunit A)
